Organism: Homo sapiens
Source: Enrichr library LINCS L1000 Chem Pert
Set type: genes differentially expressed after treatment with a drug or compound
Resource: https://clue.io/

Up-regulated or higher (34):
- ADAM23 (ADAM metallopeptidase domain 23)
- ARHGAP19 (Rho GTPase activating protein 19)
- ARHGAP22 (Rho GTPase activating protein 22)
- ATF2 (activating transcription factor 2)
- ATP6V0A2 (ATPase H+ transporting V0 subunit a2)
- ATP6V0E1 (ATPase H+ transporting V0 subunit e1)
- BABAM2 (BRISC and BRCA1 A complex member 2)
- BMP3 (bone morphogenetic protein 3)
- BUB1 (BUB1 mitotic checkpoint serine/threonine kinase)
- BZW2 (basic leucine zipper and W2 domains 2)
- CDK10 (cyclin dependent kinase 10)
- CIB2 (calcium and integrin binding family member 2)
- DYNC1LI2 (dynein cytoplasmic 1 light intermediate chain 2)
- EDA (ectodysplasin A)
- EPB41L1 (erythrocyte membrane protein band 4.1 like 1)
- FLII (FLII actin remodeling protein)
- GPC4 (glypican 4)
- IGFBP1 (insulin like growth factor binding protein 1)
- IGFBP6 (insulin like growth factor binding protein 6)
- ITGBL1 (integrin subunit beta like 1)
- KCNJ1 (potassium inwardly rectifying channel subfamily J member 1)
- MPC2 (mitochondrial pyruvate carrier 2)
- NPHP4 (nephrocystin 4)
- NPRL3 (NPR3 like, GATOR1 complex subunit)
- PACSIN3 (protein kinase C and casein kinase substrate in neurons 3)
- PIK3R3 (phosphoinositide-3-kinase regulatory subunit 3)
- PLEKHH3 (pleckstrin homology, MyTH4 and FERM domain containing H3)
- PRDM16 (PR/SET domain 16)
- PSME1 (proteasome activator subunit 1)
- RAB3GAP2 (RAB3 GTPase activating non-catalytic protein subunit 2)
- RPL23AP7 (ribosomal protein L23a pseudogene 7)
- SLC17A7 (solute carrier family 17 member 7)
- TJP1 (tight junction protein 1)
- TP53BP2 (tumor protein p53 binding protein 2)

Down-regulated or lower (88):
- KCNA6 (potassium voltage-gated channel subfamily A member 6)
- NPEPL1 (aminopeptidase like 1)
- APEH (acylaminoacyl-peptide hydrolase)
- RAI14 (retinoic acid induced 14)
- PVRIG (PVR related immunoglobulin domain containing)
- LINC00574 (long independently transcribed non-coding RNA 574)
- ALDH4A1 (aldehyde dehydrogenase 4 family member A1)
- EDN1 (endothelin 1)
- APOBEC3A (apolipoprotein B mRNA editing enzyme catalytic subunit 3A)
- HADHA (hydroxyacyl-CoA dehydrogenase trifunctional multienzyme complex subunit alpha)
- DNAJC4 (DnaJ heat shock protein family (Hsp40) member C4)
- HLA-DMA (major histocompatibility complex, class II, DM alpha)
- AK2 (adenylate kinase 2)
- TMEM267 (transmembrane protein 267)
- SRC (SRC proto-oncogene, non-receptor tyrosine kinase)
- STX1A (syntaxin 1A)
- ACOT7 (acyl-CoA thioesterase 7)
- HADHB (hydroxyacyl-CoA dehydrogenase trifunctional multienzyme complex subunit beta)
- RREB1 (ras responsive element binding protein 1)
- ATP2B2 (ATPase plasma membrane Ca2+ transporting 2)
- IPO7 (importin 7)
- ZNF329 (zinc finger protein 329)
- EDA2R (ectodysplasin A2 receptor)
- ARIH2 (ariadne RBR E3 ubiquitin protein ligase 2)
- SIKE1 (suppressor of IKBKE 1)
- PRDX6 (peroxiredoxin 6)
- BSPRY (B-box and SPRY domain containing)
- PKLR (pyruvate kinase L/R)
- DHRS2 (dehydrogenase/reductase 2)
- PLXDC1 (plexin domain containing 1)
- NUP133 (nucleoporin 133)
- CDC27 (cell division cycle 27)
- APOC4 (apolipoprotein C4)
- ZDHHC6 (zDHHC palmitoyltransferase 6)
- COL8A1 (collagen type VIII alpha 1 chain)
- AASDHPPT (aminoadipate-semialdehyde dehydrogenase-phosphopantetheinyl transferase)
- DMP1 (dentin matrix acidic phosphoprotein 1)
- LOC100508797
- ZSWIM1 (zinc finger SWIM-type containing 1)
- SSTR3 (somatostatin receptor 3)
- HFE (homeostatic iron regulator)
- BICD2 (BICD cargo adaptor 2)
- IFT81 (intraflagellar transport 81)
- DPYD (dihydropyrimidine dehydrogenase)
- HHEX (hematopoietically expressed homeobox)
- LINC01565 (long independently transcribed non-coding RNA 1565)
- BDH2 (3-hydroxybutyrate dehydrogenase 2)
- SLC38A7 (solute carrier family 38 member 7)
- SPPL2B (signal peptide peptidase like 2B)
- ITGA2B (integrin subunit alpha 2b)
- CDK16 (cyclin dependent kinase 16)
- BAD (BCL2 associated agonist of cell death)
- PPP1R14B (protein phosphatase 1 regulatory inhibitor subunit 14B)
- LRFN4 (leucine rich repeat and fibronectin type III domain containing 4)
- SPINK2 (serine peptidase inhibitor Kazal type 2)
- MFNG (MFNG O-fucosylpeptide 3-beta-N-acetylglucosaminyltransferase)
- TCF3 (transcription factor 3)
- SLC3A2 (solute carrier family 3 member 2)
- CACNA1I (calcium voltage-gated channel subunit alpha1 I)
- SOX11 (SRY-box transcription factor 11)
- CUL4B (cullin 4B)
- DDX19A (DEAD-box helicase 19A)
- DEGS1 (delta 4-desaturase, sphingolipid 1)
- ASGR2 (asialoglycoprotein receptor 2)
- ATP9A (ATPase phospholipid transporting 9A)
- PLXNA1 (plexin A1)
- OPLAH (5-oxoprolinase, ATP-hydrolysing)
- SRGN (serglycin)
- PRB1 (proline rich protein BstNI subfamily 1)
- CCDC15 (coiled-coil domain containing 15)
- HOOK1 (hook microtubule tethering protein 1)
- FXYD7 (FXYD domain containing ion transport regulator 7)
- CLN5 (CLN5 lysosomal BMP synthase)
- DPYSL4 (dihydropyrimidinase like 4)
- RFPL2 (ret finger protein like 2)
- CDC14A (cell division cycle 14A)
- STAT5B (signal transducer and activator of transcription 5B)
- IFNA2 (interferon alpha 2)
- RPL18 (ribosomal protein L18)
- ASXL2 (ASXL transcriptional regulator 2)
- PSMC6 (proteasome 26S subunit, ATPase 6)
- EML3 (EMAP like 3)
- CDC14B (cell division cycle 14B)
- RPA1 (replication protein A1)
- HS6ST1 (heparan sulfate 6-O-sulfotransferase 1)
- CUL5 (cullin 5)
- ADAMTS8 (ADAM metallopeptidase with thrombospondin type 1 motif 8)
- CENPC (centromere protein C)

Gene list: CPC014 PHH 24H-h7270-10.0
